Gene list: OPN3 knockdown 96h HCC515
Species: Homo sapiens
Database: Enrichr library L1000 Kinase and GPCR Perturbations
Set type: genes differentially expressed after knockdown, knockout, mutation or overexpression of the named gene
Resource: https://clue.io/

Up-regulated or higher (300):
TNFSF15, COPS7A, HTR5A, RACK1, CRYBB2P1, TOP3A, MATR3, H4C8, NOTCH3, FABP4, PCDHGB6, PPIP5K1, NECTIN3, BMP3, RC3H2, CEP72, MSL3, RPL37, SUGP1, LMO7, UNC5C, LPAR4, TEX13A, SUZ12P1, FAM153A,
ABCD2, ADAT1, CHRM3, CCDC9, RPS24, MOAP1, ANO3, NAB1, RECQL5, CYP19A1, SPRR2B, HUWE1, ST14, WDR5B, ENTPD3, MUC7, OR7E24, RPS6, IGHA1, HNRNPA2B1, ARSL, RGS9, CCR7, RHOQ, ITSN1,
NACA2, HSD3B1, PNOC, DHX29, ZNF613, ZNF343, HNRNPA3P1, ANKHD1, PRB4, RBM15, TH, DIABLO, CHRNA2, POLR1HASP, GIP, DIRAS2, LINC00474, ARHGEF10L, PPP3R1, MNS1, C8ORF60, DNAI4, ANKRD6, S100G, RPA1,
C14ORF56, HS3ST1, YWHAB, B9D1, PDIA2, GP6, FANCA, KRT19P2, SWAP70, EIF5B, MKRN2, FRK, EEF2, GABARAPL3, LOC79015, ANXA11, PURA, SLC49A3, DNAI7, RPS4X, NPR1, FKSG49, BIN3-IT1, HOOK2, CCL27,
PDZD7, MECOM, PCNX1, SNRPA, CCDC57, CDH2, LOC100131298, SHMT1, SKP2, BTN3A2, ANKMY1, FAM182B, TUBGCP2, HS3ST3B1, TRIP13, ZFY, POFUT2, ESRP2, MICB, USP33, RBM10, SLCO1A2, RIT1, PSG4, CDKL5,
SPATA6, EVC, BMP10, GATA3, RPL24, DEF6, PASK, ADAM2, PRDM13, AFF3, SLC2A11, ADISSP, REG1CP, SNX16, IFNA21, CFL1, UPF3A, FBXW10B, ANKRD1, STXBP1, RIC8B, DVL3, CDK5RAP2, ACTB, CTNS,
TERF1, CYTH3, PCDHA2, ADRA1A, DGKE, TSPAN12, SH2D3C, AKAP17A, BCO1, PAK4, H4C2, VCX2, ZNF471, MTMR8, OR2B6, KRT33A, ZNF205-AS1, STMN3, CPT1A, NME5, PHACTR4, SRSF10, PNLIPRP1, RGS14, EI24,
SUPT6H, H4C7, PPP2R2D, CALCA, MZT2A, OAT, SP2, MALT1, RRAS2, TAF9B, OR3A2, CALM2, CMKLR2, FAN1, CYP2C8, KCNAB3, BTN3A1, RIF1, ABCA2, SCN7A, SNTG2, PDPR, F2RL3, DNAH7, TAF6,
C9orf78, BIRC3, REST, GSTA1, PARP3, CYP2B7P, SCN11A, CADPS, PSMD9, RPS20, DOCK5, KDM3B, VGLL3, RPL3, POLR1B, SHH, LOC339290, NAT1, CRIP1, CRHR1, NEIL3, RRP12, HMG20B, PARVA, KCND1,
CASP2, LARP7, GK2, RESF1, RNPEPL1, MTNR1B, TMEM238L, PCNX4, TJP3, MTERF1, PARPBP, RPS17, SLC6A2, RRS1, SLC1A5, LUZP2, HECTD4, PNLIP, CELA2A, SMAD4, PUS3, ASIP, TRGV5, HUS1, CAMKK2,
DYNC2LI1, COX7C, LAIR2, CTAGE1, ICA1, PCTP, BAIAP2L2, SLC67A1-AS, VPS41, MIA2, NELFCD, SCTR, RARB, TRIM15, SLC44A4, HAND2-AS1, RBFA, RGS7, KCNE2, POLG, SLC25A30, HMGB3P1, DIDO1, LOC729164, PRF1,
ZIC4, ZNF33B, TTLL5, ETV2, CBL, MED13L, NOC4L, PODNL1, FDPS, DBH, TMEM267, RAD9A, FBXL8, ZNF221, TMEM134, MIA, SMPDL3B, ABCA7, INPP4A, LSG1, PAX4, CSNK1D, CASC3, GAD2, SEMA6A

Down-regulated or lower (300):
ACHE ADAM20 ADCY8 ADI1 AGFG2 ALDH5A1 AMPD1 ARFIP1 ARFRP1 ARID4B ART1 ASCL3 ATP2B1 AZGP1 AZGP1P1 BCL2L10 BLCAP BLVRA BRD7P3 C1QB CACFD1 CACNG1 CALML3 CAMSAP2 CAPN1
CARD9 CASP10 CCDC82 CCKAR CCL13 CCT5 CD58 CDH15 CDK12 CDK13 CDK20 CDK5RAP1 CDKN2A CEACAM21 CEP57 CEP85 CHML CIITA CLASP2 CLCN1 COA3 COG2 CROCCP3 CRYBA4 CSF2
CTDSPL CTNND2 CWH43 CYP3A43 DAB1 DENND2A DHX34 DISC1 DLG2 DLG3 DNAJC8 DUSP13B DUX4L8 EDEM3 EEF1A2 EIF4G3 EMC3 ERCC6L EXPH5 EXTL1 FAM120C FBRS FBXO21 FBXO28 FBXO38
FBXO40 FGF17 FGF21 FGF23 FGF3 FHL3 FLNC FN3KRP FOXN1 GADD45G GAL3ST4 GBP2 GIMAP6 GJA1 GJB4 GJD2 GLG1 GLP2R GLRA2 GML GNAI3 GOLT1B GPATCH4 GRIN2C GRK1
HBEGF HEATR6 HERC3 HIF1AN HIP1 HRC HS2ST1 HTR1A HTRA2 HYAL4 IDH1 IL17RA IL37 INSIG2 INSM1 IRF2 IRGC ITGB4 JMJD6 KCNA6 KCNJ9 KCNN3 KCNQ1DN KCNQ4 KHDRBS2
KIAA0408 KIF17 KIF21B KIFAP3 KLK15 KMT2D KRT18 KRT23 KRT9 KYAT1 LDB3 LFNG LHX2 LILRP2 LIM2 LIMK1 LINC01565 LINC01711 LMX1B LOC145678 LOC157562 LOC441601 LONRF3 LTC4S LYPLA2P1
MAP3K5 MAS1 MASP1 MDK MEST METTL2B METTL8 MMP25 MMP3 MPL MPP2 MT4 MTUS2 MUS81 MYH6 MYL5 MYO9B MYOZ3 NAA80 NDNF NDUFA8 NDUFS6 NEK3 NEUROD4 NEUROG1
NKG7 NOL9 NOP2 NR1H3 NT5E NUP160 NUP93 OCLM OLFML2B OPRL1 ORAI3 OTUD7B PACRG PAIP1 PCDH1 PCDHA5 PCLO PCSK6 PDE7B PDLIM4 PEX19 PFKFB2 PHF2 PHF3 PHKG1
PITX3 PLAGL2 PNPLA2 POU2F2 POU6F1 PPIE PPP1R12B PPP1R37 PPP2R5A PPP2R5B PPP4R2 PRM1 PRMT3 PRPH2 PRRG2 PSMD2 PTPN22 PTPRE PUS7L RAB27A RAB3IL1 RAD21 RASGRF1 RASSF8 RBP3
RCC1L REEP2 RIN1 RNASEH2A RNF186 RORC RPS3A RSPH6A RWDD2A SCAND2P SCAPER SCARB2 SCYL3 SEC14L2 SEMA4G SEMA7A SEPTIN4 SHANK1 SIRPB1 SLC12A3 SLC16A1 SLC16A7 SLC17A5 SLC25A17 SLC26A1
SLC29A3 SLC38A1 SLC5A3 SLC5A4 SLC5A7 SLC8A1 SNAPC2 SOCS3 SPHK1 SPMAP2 SQSTM1 STARD8 STN1 TADA3 TARS2 TBC1D13 TBC1D29P TBX10 TBX5 TCFL5 TENT4A THOC7 THRA THSD7A TMEM151B
TOPBP1 TOR1B TPR TPSD1 TRIL TRIM10 TRIP6 TRMO TRPM6 UBE2J1 UBQLN3 UCP3 ULBP1 UNC119 UROD VGF VSX1 WNT8B ZBTB7B ZC3H11A ZER1 ZFP64 ZMYM6 ZNF335 ZSCAN16
